Organism: Homo sapiens
Source: Enrichr library LINCS L1000 Chem Pert
Set type: genes differentially expressed after treatment with a drug or compound
Resource: https://clue.io/

Up-regulated or higher (72):
WWOX, CAST, HESX1, ACTL7A, CLDN7, PPP4C, UTP25, BNC2, FOSL1, COPS8, ABHD6, IL6ST, FKBP1A, CEP57, PPP1R17, NRG1, DNPEP, ABCD3, NPM1, STAMBP, TCERG1, CDH4, CST6, CEBPD, EDA,
IER3, CPA2, BTBD3, PTBP2, HTR3A, CCDC81, CCHCR1, CMAS, HACD3, ASF1A, TMEM267, ACSBG1, PRKCI, CDK10, CDC5L, ECEL1, HCK, COPS7B, FGA, LAMA2, ARHGEF6, GNG13, SMYD3, RMC1, ATXN10,
EHD2, LMO4, AMPD1, CBLL1, HEMK1, AP3S2, C1D, BLNK, EXO5, MTMR7, PSMA7, COX7C, HFE, AKR1C1, GTF2E2, CASP10, DLC1, BLOC1S1, CEP164, AKR1C3, AMPD2, SIRT3

Down-regulated or lower (75):
- AAK1 (AP2 associated kinase 1)
- ACO2 (aconitase 2)
- ADAMTS8 (ADAM metallopeptidase with thrombospondin type 1 motif 8)
- ADSL (adenylosuccinate lyase)
- AGRN (agrin)
- AKR7A3 (aldo-keto reductase family 7 member A3)
- ALDH9A1 (aldehyde dehydrogenase 9 family member A1)
- ALDOA (aldolase, fructose-bisphosphate A)
- APBA1 (amyloid beta precursor protein binding family A member 1)
- APOOL (apolipoprotein O like)
- ASS1 (argininosuccinate synthase 1)
- ATP6V0E1 (ATPase H+ transporting V0 subunit e1)
- ATRX (ATRX chromatin remodeler)
- BRD3OS (BRD3 opposite strand)
- CCL19 (C-C motif chemokine ligand 19)
- CEP104 (centrosomal protein 104)
- CLEC16A (C-type lectin domain containing 16A)
- CLEC1B (C-type lectin domain family 1 member B)
- CLEC2B (C-type lectin domain family 2 member B)
- CORO1A (coronin 1A)
- CSGALNACT2 (chondroitin sulfate N-acetylgalactosaminyltransferase 2)
- CXCR4 (C-X-C motif chemokine receptor 4)
- DAP (death associated protein)
- DDX18 (DEAD-box helicase 18)
- DNAJB4 (DnaJ heat shock protein family (Hsp40) member B4)
- DNTTIP2 (deoxynucleotidyltransferase terminal interacting protein 2)
- EHBP1 (EH domain binding protein 1)
- EIF2B3 (eukaryotic translation initiation factor 2B subunit gamma)
- EIF4B (eukaryotic translation initiation factor 4B)
- EPOR (erythropoietin receptor)
- FBLN2 (fibulin 2)
- GGCX (gamma-glutamyl carboxylase)
- H2BC8 (H2B clustered histone 8)
- HFE (homeostatic iron regulator)
- HHLA1 (HHLA1 neighbor of OC90)
- HIC2 (HIC ZBTB transcriptional repressor 2)
- IFT74 (intraflagellar transport 74)
- JMJD7 (jumonji domain containing 7)
- KIF22 (kinesin family member 22)
- KIF5B (kinesin family member 5B)
- LOX (lysyl oxidase)
- MARS1 (methionyl-tRNA synthetase 1)
- MMP1 (matrix metallopeptidase 1)
- MRPL24 (mitochondrial ribosomal protein L24)
- MTCL1 (microtubule crosslinking factor 1)
- NALF2 (NALCN channel auxiliary factor 2)
- NMT1 (N-myristoyltransferase 1)
- NPAS1 (neuronal PAS domain protein 1)
- NRTN (neurturin)
- OLFML2B (olfactomedin like 2B)
- OR10J1 (olfactory receptor family 10 subfamily J member 1)
- PGAM1 (phosphoglycerate mutase 1)
- PHGDH (phosphoglycerate dehydrogenase)
- PLEKHH3 (pleckstrin homology, MyTH4 and FERM domain containing H3)
- PNLIPRP2 (pancreatic lipase related protein 2 (gene/pseudogene))
- PREPL (prolyl endopeptidase like)
- PSORS1C2 (psoriasis susceptibility 1 candidate 2)
- RAI14 (retinoic acid induced 14)
- RBKS (ribokinase)
- SEC63 (SEC63 protein translocation regulator)
- SGF29 (SAGA complex associated factor 29)
- SLC27A3 (solute carrier family 27 member 3)
- STX1A (syntaxin 1A)
- TCEA2 (transcription elongation factor A2)
- UBE3B (ubiquitin protein ligase E3B)
- ZNF783 (zinc finger protein 783)
- ZNF787 (zinc finger protein 787)
- ZNF79 (zinc finger protein 79)
- ZNF821 (zinc finger protein 821)
- ZNF862 (zinc finger protein 862)
- ZNHIT2 (zinc finger HIT-type containing 2)
- ZNHIT3 (zinc finger HIT-type containing 3)
- ZNHIT6 (zinc finger HIT-type containing 6)
- ZSWIM1 (zinc finger SWIM-type containing 1)
- ZWINT (ZW10 interacting kinetochore protein)

Gene set: CPC006 A673 6H-1541b-11.1
